CPC011 A549 24H-artesunate-10.0
Homo sapiens, Enrichr library LINCS L1000 Chem Pert

Set type: genes differentially expressed after treatment with a drug or compound
Resource: https://clue.io/

Up-regulated or higher (58):
- ADCY2 (adenylate cyclase 2)
- ADH5 (alcohol dehydrogenase 5 (class III), chi polypeptide)
- AKR1B1 (aldo-keto reductase family 1 member B)
- ALDH4A1 (aldehyde dehydrogenase 4 family member A1)
- ALDH7A1 (aldehyde dehydrogenase 7 family member A1)
- APBA1 (amyloid beta precursor protein binding family A member 1)
- ARID5A (AT-rich interaction domain 5A)
- ARIH1 (ariadne RBR E3 ubiquitin protein ligase 1)
- ASB4 (ankyrin repeat and SOCS box containing 4)
- ASRGL1 (asparaginase and isoaspartyl peptidase 1)
- ATPAF2 (ATP synthase mitochondrial F1 complex assembly factor 2)
- BCR (BCR activator of RhoGEF and GTPase)
- BMP10 (bone morphogenetic protein 10)
- BMP7 (bone morphogenetic protein 7)
- C1orf35 (chromosome 1 open reading frame 35)
- C2CD5 (C2 calcium dependent domain containing 5)
- CBLL1 (Cbl proto-oncogene like 1)
- CCL25 (C-C motif chemokine ligand 25)
- CCR9 (C-C motif chemokine receptor 9)
- CD33 (CD33 molecule)
- CDC40 (cell division cycle 40)
- CDHR1 (cadherin related family member 1)
- CEP76 (centrosomal protein 76)
- CHRNA9 (cholinergic receptor nicotinic alpha 9 subunit)
- CLDN7 (claudin 7)
- COL8A2 (collagen type VIII alpha 2 chain)
- CPA4 (carboxypeptidase A4)
- CPN2 (carboxypeptidase N subunit 2)
- CREB1 (cAMP responsive element binding protein 1)
- CTBP2 (C-terminal binding protein 2)
- CYP3A43 (cytochrome P450 family 3 subfamily A member 43)
- DDX6 (DEAD-box helicase 6)
- ELOC (elongin C)
- EMC7 (ER membrane protein complex subunit 7)
- EPOR (erythropoietin receptor)
- FAM149B1 (family with sequence similarity 149 member B1)
- FBXL12 (F-box and leucine rich repeat protein 12)
- FBXO9 (F-box protein 9)
- GM2A (ganglioside GM2 activator)
- GRID2 (glutamate ionotropic receptor delta type subunit 2)
- HDAC6 (histone deacetylase 6)
- HEMK1 (HemK methyltransferase 1, mitochondrial release factors N(5)-glutamine)
- HERC6 (HECT and RLD domain containing E3 ubiquitin protein ligase family member 6)
- HNRNPAB (heterogeneous nuclear ribonucleoprotein A/B)
- HSD17B11 (hydroxysteroid 17-beta dehydrogenase 11)
- JUN (Jun proto-oncogene, AP-1 transcription factor subunit)
- MNAT1 (MNAT1 component of CDK activating kinase)
- NPC1 (NPC intracellular cholesterol transporter 1)
- PHKB (phosphorylase kinase regulatory subunit beta)
- PPARG (peroxisome proliferator activated receptor gamma)
- PRKAG2 (protein kinase AMP-activated non-catalytic subunit gamma 2)
- RAE1 (ribonucleic acid export 1)
- RFC2 (replication factor C subunit 2)
- RRP8 (ribosomal RNA processing 8)
- SLC5A6 (solute carrier family 5 member 6)
- SNCA (synuclein alpha)
- TATDN2 (TatD DNase domain containing 2)
- TRIM13 (tripartite motif containing 13)

Down-regulated or lower (51):
- AGGF1 (angiogenic factor with G-patch and FHA domains 1)
- AKTIP (AKT interacting protein)
- ANGPT2 (angiopoietin 2)
- ANKRD12 (ankyrin repeat domain 12)
- APOOL (apolipoprotein O like)
- ARID4B (AT-rich interaction domain 4B)
- BLTP1 (bridge-like lipid transfer protein family member 1)
- BTD (biotinidase)
- CALY (calcyon neuron specific vesicular protein)
- CASKIN2 (CASK interacting protein 2)
- CD320 (CD320 molecule)
- CD81 (CD81 molecule)
- CDC16 (cell division cycle 16)
- CENPC (centromere protein C)
- CHST3 (carbohydrate sulfotransferase 3)
- CILP (cartilage intermediate layer protein)
- CLEC16A (C-type lectin domain containing 16A)
- CLINT1 (clathrin interactor 1)
- CLN3 (CLN3 lysosomal/endosomal transmembrane protein, battenin)
- COPS7B (COP9 signalosome subunit 7B)
- COPS8 (COP9 signalosome subunit 8)
- CRK (CRK proto-oncogene, adaptor protein)
- DNAJB2 (DnaJ heat shock protein family (Hsp40) member B2)
- EED (embryonic ectoderm development)
- EML3 (EMAP like 3)
- ETF1 (eukaryotic translation termination factor 1)
- GINS3 (GINS complex subunit 3)
- GNPAT (glyceronephosphate O-acyltransferase)
- GTF2IRD1 (GTF2I repeat domain containing 1)
- GTF3A (general transcription factor IIIA)
- IDUA (alpha-L-iduronidase)
- IGHM (immunoglobulin heavy constant mu)
- KIF22 (kinesin family member 22)
- KRT19P2 (keratin 19 pseudogene 2)
- LAGE3 (L antigen family member 3)
- LAMA3 (laminin subunit alpha 3)
- LIG3 (DNA ligase 3)
- MELK (maternal embryonic leucine zipper kinase)
- NR2E3 (nuclear receptor subfamily 2 group E member 3)
- NR4A3 (nuclear receptor subfamily 4 group A member 3)
- NRG1 (neuregulin 1)
- NTRK2 (neurotrophic receptor tyrosine kinase 2)
- PHKA1 (phosphorylase kinase regulatory subunit alpha 1)
- PVALB (parvalbumin)
- PVR (PVR cell adhesion molecule)
- RPL39L (ribosomal protein L39 like)
- SEC63 (SEC63 protein translocation regulator)
- SNHG20 (small nucleolar RNA host gene 20)
- WASHC3 (WASH complex subunit 3)
- XK (X-linked Kx blood group antigen, Kell and VPS13A binding protein)
- ZDHHC6 (zDHHC palmitoyltransferase 6)
